Set: IRF1 Primary bone marrow-derived macrophages (BMDM) Knockout GSE77885
Species: Mus musculus
Database: Enrichr library RNA-Seq Disease Gene and Drug Signatures from GEO
Study: GSE77885
Set type: genes differentially expressed between conditions of a GEO RNA-seq study
Resource: http://www.ncbi.nlm.nih.gov/geo/

Up-regulated or higher (499):
Samd9l, Ripk3, Golga3, Gda, Tifa, Eloa, Nrros, Riok3, Cmtr1, Fcgr4, Lilrb4a, Mthfr, Id2, Tarm1, Slc30a1, Irf7, Slc28a2, Tgm2, Ifih1, Ifit1, Iigp1, Tpst1, C1qb, Ubc, Cd274,
Acod1, Junb, Lfng, Htt, Laptm5, Tmem106a, Itga4, Mt1, Ldlr, Atp6v1a, Cers6, B4galt5, Bltp1, Brd2, S1pr2, Atp7a, Gclm, Snx2, Prdx1, Dab2, Nrp2, Oasl2, Zc3hav1, Il10ra, Mx1,
Sod2, Il1rn, Usp18, Stat1, Slfn4, Ifit2, Nod1, Bst2, Ifi211, Washc4, Pgs1, Mcl1, Ranbp2, Map3k3, Stat3, Akr1a1, Gvin2, Ppp6r3, Fndc3a, Extl3, Slc26a2, Clic4, Kif3b, Cdc42se2, Fez2,
Pstpip2, Rsad2, Csf1, Cd53, Hipk1, Farsa, Sppl2a, Bmp2k, Tpi1, Apobec3, Tnfrsf1a, Oas1a, Rab1a, Actr3, Pgam1, Etv6, Wwp2, Tagap, Oxct1, H2-K1, Tec, Wfdc17, Tfec, Noc4l, Map1lc3b,
Rap1b, Clec12a, Ccl12, Trim21, Stat2, St6galnac4, Gm7336, Cd47, Slc2a1, Hk1, Ctsb, Csrnp1, Maf, Ctnnd1, Tnip3, Ppp1r15b, Ube2l6, Rrp12, Srgap2, Csf2rb, Kctd12, Myd88, Aff1, Rap1gds1, Tnfaip2,
Serpina3g, Gyg1, Eeig1, Snap29, Ccl7, Gvin4, Sh3pxd2b, Sptlc2, Slc40a1, Fcho2, Gvin3, Capn1, Acsl1, BC017643, Ctss, Znrf1, Ralgds, Samhd1, Mtdh, Cap1, Bach1, Tor3a, Ilrun, Irf1, Ptpn1,
Gbp3, Parp12, Sp100, Rab5c, Tmbim6, Sema4a, Fchsd2, Ywhag, Eif2ak2, Notch2, Tspo, Irgm2, Ero1a, Casp4, Rgl1, Slfn9, Hk3, Chmp4b, Cd300lf, Hsd3b7, Rnf213, Bltp2, Itga5, Parp14, Ms4a6c,
Adar, Gpr146, Ubash3b, Ifitm3, Siglec1, Vcpip1, Slfn5, Mapkapk2, Napg, Parp9, Itgav, Themis2, Lyn, Ap1g1, Eps8, Daxx, Psd4, Tlr7, Actr2, Isg15, Slfn2, Txnip, Znfx1, Pik3c2a, Shisa5,
Rap2c, Arf6, Scpep1, Atp6v0a1, Pim1, Ogfr, Actg1, C3ar1, Gja1, Cxcl10, Dr1, Sdc4, Rapgef6, Ptprc, Cemip2, Slc12a7, Prkx, Batf2, Ltbr, Pik3r5, C1qc, Gna13, Rnf19b, Spred1, Tapbp,
B4galt3, Prr5l, Gbp7, Socs1, Pdgfb, Dhrs9, Morf4l1, Prr13, Slc37a2, Cyrib, Ube2d3, Coxfa4l3, Gbp6, Tor1aip1, Lgals8, Abhd17c, Socs3, Il4ra, Nabp1, Pnpt1, Gbp5, Rnasel, Sat1, Stx7, Arl8b,
Myo5a, Dock10, Zfp36, Igf2bp2, Irgm1, Fkbp15, Gosr2, Litaf, Dhx58, G3bp2, Zyx, Oas3, Plaur, Mpeg1, Sdcbp, Gbp2, Gm5431, Sbno2, Smcr8, C3, Diaph1, Bcl3, Hck, Pik3ap1, Ccr1,
Irf5, Oasl1, Rbms1, Cd83, Treml2, Crem, Ikzf1, Arhgdib, Plekho2, Rasgef1b, Mgat1, Clcn7, Marcks, Ifi204, Ndrg1, Irak2, Bst1, Ifi213, Atf3, Sting1, Mt2, Ier5, Arap2, Lgals9, Atp8a1,
Fzd7, Rigi, Ctsc, Gbp9, Psap, Slfn8, Mvp, Cmtm6, I830077J02Rik, Gvin1, Flot2, Pml, Ifi203, Arid5a, Ccr2, Atp6v0c, Etv3, Vav1, Fgl2, Emb, Dok2, Coro2a, Pnp, Hspa5, Capza2,
Ifi47, Snx5, Trafd1, Plekhm1, Rtp4, Plod3, Tiam1, Pkm, Flii, Agfg1, Casp8, Abl2, Ppt1, Ly6e, Slc11a2, Btg1, Furin, Naa25, Sav1, Pik3cd, 9930111J21Rik1, Ptpn6, Ctsz, Stom, Rasa4,
Creb5, B2m, Slc31a1, Trip12, Cd40, Plek, Csf2rb2, Dck, Jun, Dtx3l, Epsti1, Cttnbp2nl, Tor1aip2, Adam9, Icam1, Ninj1, Denr, Lamp2, Nampt, H13, Gk, Ms4a6d, Vim, Irf8, Trib1,
Pla2g15, Trps1, Ripk1, Basp1, Stat5b, Jund, Ifi209, Stx12, Anxa6, Atp11b, Cybb, Tpp2, Ap1b1, Snap23, Cdc42ep2, Cflar, Mpp1, Tma16, Rnf114, Tgoln1, Dram1, Esyt1, Vcan, Fbxl5, Etnk1,
Hprt1, Ly6a, Zfand5, Rassf4, Trim25, Tap1, Ncf1, Fcgr3, Hk2, Sh3bgrl, Ifit3, Arf3, Uba7, Plau, Myo1e, Trex1, Igtp, Lgals3bp, Pi4ka, Ikbke, Skap2, Sp110, Ctdsp2, Gnaq, Fabp5,
Susd6, Anpep, Ednrb, Oas2, Lims1, H2-T23, Arpc2, Tent5c, Picalm, Cd69, Apaf1, AI607873, Ifi208, Ifi205, Stxbp5, Ehd4, Zbp1, Lamc1, Hnrnph2, Dennd1a, Cd180, H2-D1, Gatm, Cmpk2, Trim30a,
Hspa8, Flrt2, Nras, Ccl2, Hipk3, Trim30d, Fcgr1, Parp10, Rab7, Enc1, Emilin2, Anxa7, Nr3c1, Lcp2, Ldha, Tab2, H3f3b, Cdkn1a, Rpl3, Klf6, Atf6, Mlkl, Mrc1, Gm17334, Rere,
Ccl4, Rrbp1, Sik3, Trappc11, Mndal, Nlrc5, Il18rap, Msn, Cxcl9, Serpina3f, Ifi206, Sdc3, Inpp5b, Cebpb, Ecm1, Tgtp2, Helz2, Ccr5, Clec4n, Ccdc25, Cndp2, 9930111J21Rik2, Pgk1, Krit1

Down-regulated or lower (498):
2510009E07Rik, 5031439G07Rik, 6430548M08Rik, Abcc1, Abhd12, Abr, AC149090, Actb, Actn1, Actn4, Adam8, Adcy7, Adgre1, Afg3l2, Agap3, Ago2, Ahnak, Akap13, Akt1, Aldoa, Amd1, Ampd3, Angptl2, Ank, Ankrd28,
Ankrd52, Anln, Anp32b, Anxa1, Apbb1ip, Apobec1, Arap3, Arhgap22, Arhgap31, Arhgap45, Arhgef1, Arhgef2, Arhgef7, Arl4c, Arrb1, Asap1, Atad2, Atp13a2, Atp2a2, Atp2b1, Atp6v1b2, Atp8b4, Azin1, B4galt6, Baz1b,
Bicd2, C5ar1, Calcrl, Calm1, Calm2, Capn2, Caprin1, Cat, Cbx3, Cbx5, Ccdc50, Ccl9, Ccna2, Ccnd1, Ccne2, Cd14, Cd300a, Cd300lb, Cd300ld, Cd36, Cd44, Cd84, Cd9, Cd93, Cdc25b,
Cdk18, Cdk6, Cdt1, Cerk, Cgnl1, Chaf1a, Chd4, Ckb, Clip2, Cln8, Clspn, Cluh, Cmip, Cnbp, Colgalt1, Coro1a, Cotl1, Cpd, Cpt1a, Creg1, Csf1r, Ctsd, Ctsl, Cux1, Cyth4,
Ddb1, Ddi2, Ddx21, Ddx5, Dennd4c, Dgkd, Dgkz, Dhrs3, Dhx9, Dmpk, Dnmt1, Dnmt3a, Dock8, Dtx4, Dusp3, Dusp4, Dusp6, E2f2, Eaf1, Eea1, Eef1g, Eef2, Efhd2, Ehbp1l1, Eid1,
Eif3a, Eif3b, Eif4a-ps4, Eif4a1, Eif4b, Eif4g1, Eif4g2, Eif5, Elk3, Ell2, Epb41, Eprs1, Erdr1x, Esd, Ets2, Evi2b, Fads1, Fam168b, Fam20c, Fasn, Fen1, Fermt3, Fgd3, Fgd4, Flna,
Fmnl1, Fnbp1, Fnbp1l, Fndc3b, Fnip2, Frrs1, Fth1, Ftl1, Fus, G3bp1, G6pdx, Gapdh, Gart, Gclc, Gcnt1, Gdi2, Glud1, Glul, GM15662, Gmip, Gna12, Gpnmb, Gpr137b, Gpx1, Gramd1b,
Grk2, Grn, Gsn, Gsr, Gusb, H2az1, H6pd, Hdac5, Hdgf, Hjurp, Hmga1, Hmga2, Hmgb1, Hmgb2, Hmox1, Hnrnpa0, Hnrnpa1, Hnrnpa2b1, Hnrnpab, Hnrnph1, Hnrnpk, Hnrnpl, Hnrnpu, Hsp90aa1, Hsp90ab1,
Hspa4, Hspa9, Hspd1, Iars1, Igf1, Igf2r, Il10rb, Incenp, Inf2, Inpp5d, Inppl1, Ipo5, Ipo7, Itga6, Itgb2, Itpr3, Itsn1, Ivns1abp, Jade2, Jag1, Jmjd1c, Kcnab2, Kcnn4, Khsrp, Kif21b,
Kif23, Kif5b, Kmt5a, Kpna2, Kpnb1, Larp1, Lars2, Lasp1, Lat2, Lcp1, Ldlrap1, Lgals3, Lhfpl2, Lipa, Lmna, Lmnb1, Lonrf3, Lpl, Lrp1, Lrrc8d, Lrrfip1, Lsp1, Lyz2, Macf1, Mafb,
Mafg, Map2k3, Map7d1, Mapk14, Mast3, Mat2a, Maz, Mbnl1, Mbp, Mcm2, Mcm3, Mcm4, Mcm5, Mcm6, Mcm7, Mef2a, Mef2d, Mfhas1, Mfsd12, Mgat4b, Mid1ip1, Mink1, Mki67, Mknk2, Mlec,
Msh6, Msr1, mt-Atp6, mt-Co1, mt-Co2, mt-Cytb, mt-Nd1, mt-Nd2, mt-Nd4, mt-Nd5, Myadm, Mybbp1a, Myc, Myh9, Myo1c, Myo1f, Myo7a, Myo9b, Myof, Naa50, Nap1l1, Nav1, Nav2, Nbeal2, Ncapd2,
Ncoa3, Ncoa4, Ncor2, Nek9, Nfam1, Nfatc2, Nfic, Niban1, Niban2, Nisch, Nlrp3, Noc2l, Nolc1, Nop56, Npc1, Npm1, Nrp1, Nucleolin, Numb, Nup62, Ogt, Osbpl8, Oxr1, Pabpc1, Paqr7,
Parp1, Parvb, Pcdh7, Pcna, Pdxk, Peak1, Peds1, Pfn1, Pgd, Pid1, Piezo1, Gpi1, Pik3cg, Pip4k2b, Pip5k1c, Pitpna, Pld4, Plec, Plekhm2, Plin2, Plk2, Plp2, Plxna1, Plxnd1, Pmp22,
Pold1, Polr1a, Polr2a, Por, Prex1, Prkar2a, Prkcd, Prpf8, Prrc2a, Prrc2b, Prrc2c, Ptbp1, Ptma, Ptpn12, Ptpn7, Ptpra, Ptpre, Pxn, Rab32, Rab3gap2, Rack1, Rad21, Ralgapa2, Ran, Rap2a,
Rap2b, Rasa3, Rassf3, Rassf8, Rbpj, Rcc2, Rgs2, Rhob, Rnh1, Rock2, Rpa1, Rpl4, Rplp0, Rps8, Rpsa, Rrm1, Rrm2, Rsrp1, Rtn4, Sash1, Scaf11, Sema4d, Sephs2, Serbp1, Set,
Sh3bp5, Sipa1, Slbp, Slc12a6, Slc16a10, Slc20a1, Slc23a2, Slc25a37, Slc27a1, Slc38a1, Slc38a12, Slc38a2, Slc3a2, Slc43a2, Slc48a1, Slc6a6, Slc7a1, Slc7a8, Slco4a1, Slk, Smc4, Snx1, Snx30, Snx8, Son,
Spp1, Sptan1, Sqstm1, Srrm2, Srsf1, Srsf2, Srsf6, Srxn1, St3gal5, Stab1, Stard9, Stat6, Stk10, Stk4, Stmn1, Swap70, Syncrip, Syne3, Tagln2, Tardbp, Tcirg1, Tfdp1, Tk1, Tkt, Tln1,
Tlr13, Tlr4, Tm6sf1, Tmem43, Tmpo, Tmsb4x, Tnfrsf11a, Tnpo1, Tns3, Top2a, Topbp1, Tor4a, Tpcn1, Tpt1, Trim28, Trim35, Trim8, Trmt2a, Tspan14, Ttc7, Tuba1b, Tuba1c, Tuba4a, Tubb5, Tubb4b,
Tubb6, Tulp4, Uba2, Ubb, Ubtf, Uck2, Uhrf1, Usp1, Vat1, Vdac2, Vsir, Wasf2, Wdr26, Wdr81, Wdr91, Xpo1, Xpot, Xylt2, Ywhah, Zfand2a, Zfp36l2, Zfp710, Zmiz1
